Organism: Homo sapiens
Source: Harmonizome dataset CM4AI KOLF21J CRISPRi Gene Perturbation Atlas
Set type: gene perturbation
Association: gene-gene perturbation associations by differential expression of gene A following perturbation of gene B
Measurement: gene expression by RNA-seq

Increased expression (269):
GPR20, LAMA4, MLANA, DLK1, BIN2, SYCP1, G0S2, OR2A7, LRRC32, ACTL8, KCTD11, SLC26A9, CCR9, TPTE, PSORS1C2, ZNF471, MYT1L, FBXO15, OR51I2, OSGIN1, KCNK16, EDN3, CRB1, FAM163A, S100A2,
ADAM20, KCNF1, PDCD1LG2, SULT1A3, ASB12, SERPINE3, NFAM1, NANOS3, RIMBP2, SLC16A8, PCDHGB3, RCSD1, MUC5B, PLCH2, NPSR1, UCP1, GABRA4, MFAP4, ETV7, ACY3, MYL5, SPON2, EVPL, ZNF804B, NR4A3,
FGF6, FGF9, PCDHGA11, BTBD16, LGALS9, LGALS4, GRIN2C, SPINT3, SLC23A3, REN, SUSD2, PTGER2, PTGER1, KHDC3L, CRX, CHL1, BRICD5, MMP20, KRTAP12-2, CSNK2A2IP, SMTNL1, UGT2B4, GDF6, LRRC73, PABPC1L2A,
LOC124900192, OPN5, PTH, VCX3A, CSN2, SPMAP1, TMEM196, WDR64, TBC1D3L, CIMIP4, SPAAR, H2BW2, RNF227, EPOP, CCN3, PNMA8B, GIPC3, PTH1R, PCDHGA9, ALX4, NR0B1, S100B, NPFF, MS4A6E, SOX1,
NAPSA, DNAJC5G, COLEC11, OR52H1, PTPRC, SCN2B, SERPINA10, SLC46A3, CD1C, WEE2, HHEX, ATP13A4, C1QTNF2, DMBX1, S1PR5, SCRT2, SLC22A25, MAG, TSGA10IP, TMIE, PCDHB10, TLE6, IFIT2, PLIN1, ADGRA1,
CCL15, VWA3B, DNTT, EMILIN3, KLK11, ZFP92, SST, KLK6, CFAP47, UTS2B, TMEM139, CRHR1, FIBIN, C11orf91, CXCR2, TIGD3, BPIFB4, WFDC6, CALHM1, SLC6A17, F2RL2, CPA2, CLEC4C, CTXN2, TF,
GFY, RBPJL, TSPAN16, KCNA1, LMX1A, C22orf31, EVI2A, GJC2, CFB, ART4, TRIM7, MOS, TMPPE, ZC3H12D, ARL9, SCNN1D, DEFA6, VAV1, OTOP2, OTOP1, ATP10B, LHX5, GNMT, SLC36A3, IFITM10,
CYP2C19, FGF10, SERPINC1, DEFB134, CMPK2, FADS6, APOA1, NTSR1, RERGL, NAT16, TAS2R46, SLX1B, TGM5, TGM2, TTC36, ZMYND12, CDCP2, PARP15, CD177, FAM81B, GPT, CNPY4, PCDHGB2, GNA15, ANKRD30B,
SOWAHA, IL13RA2, SMYD1, OPRK1, RGSL1, TMEM132E, EGFL8, SLCO1B1, MUC6, WDR73, NPHP4, ZNF568, GPR139, CCNI2, PRAP1, CEBPG, SLIT2, ARSL, RALGAPB, MAP2K1, CREB3L2, TUT4, PSMC3, GOLPH3, STAR,
CDK3, BBS12, RGS22, PACSIN1, CDC42EP5, DPP7, TAPBPL, MESP2, FOXI3, C11orf96, GBA3, SRBD1, KLHDC3, KRT222, ESRP1, DHX36, LSM14A, UPK3B, RAPGEF1, CCNI, SLC2A10, RHBDL1, EPB41L2, POGLUT3, CR1L,
RC3H2, ANKMY1, MGA, ZNF273, PGRMC1, ATP6V1D, TLK2, LRRCC1, KAZN, RAB34, CYB5R1, ZBTB3, UBR2, CORO2A, ICA1, SPIRE1, LCORL, MIER3, ABAT

Decreased expression (123):
CHST1, GPKOW, FZD9, INPP1, ADCK5, NYAP1, TMSB15C, PRSS16, AKAP3, CRYGN, FNDC7, ATAD3C, MMRN2, MS4A12, CD101, HTR4, NUTM2F, TERB1, FSCN3, TDRD6, FAM186B, IRAK2, ANO9, HYAL1, MFAP5,
BBOF1, SLCO4C1, SLC25A20, TNFAIP3, SPTBN5, CEL, ABCC2, TPTE2, CALHM2, CD27, CYP2C18, BIVM, MRPL39, C2orf92, TRPM7, TMEM267, SAXO2, ZBTB44, HAAO, CEP19, TUB, TRIM56, SESN1, GLI1, PDK2,
GSTCD, SMYD4, CRYZ, SPAG9, ASB14, TFCP2L1, UGT3A1, HGF, STAC3, BLOC1S3, BMP1, TRMT2A, CCT2, SLC39A7, NRIP1, PPIL1, MAVS, EPB41L3, ASXL1, PTCHD4, KIAA1614, CAPZA2, PTGES3L, WASHC1, FBXW5,
SCYL3, SIRPA, KCNE5, ALOX12B, MXRA5, RFWD3, ZNF461, ZRANB2, TCEAL1, IL18, MXRA8, OR6A2, BCAN, ARMCX6, COL8A1, FCHSD1, NRN1L, ZXDB, ZNF772, LYRM2, ANAPC1, DAPK2, KIF17, GNPDA1, CALR,
EXOC3, LRRC40, TIGD1, RBM15, AKR1E2, ABCA2, GTF2E1, GRM3, TTF1, FAM114A2, ARHGAP8, ORMDL3, TMF1, H2BC26, SLFN12, FKBP8, DACT2, PNMA2, GOLM1, ZNF565, NEDD1, MYBPC2, ZIM3

Gene list: PYCARD
PYD and CARD domain containing. This gene encodes an adaptor protein that is composed of two protein-protein interaction domains: a N-terminal PYRIN-PAAD-DAPIN domain (PYD) and a C-terminal caspase-recruitment domain (CARD). The PYD and CARD domains are members of the six-helix bundle death domain-fold superfamily that mediates assembly of large signaling complexes in the inflammatory and apoptotic signaling pathways via the activation of caspase. In normal cells, this protein is localized to the cytoplasm; however, in cells undergoing apoptosis, it forms ball-like aggregates near the nuclear periphery. Two transcript variants encoding different isoforms have been found for this gene. [provided by RefSeq, Jul 2008] (NCBI Entrez Gene Database, 29108)
